AB-96-XV75_10uM
Homo sapiens, Harmonizome dataset NIBR DRUG-seq U2OS MoA Box Gene Expression Profiles

Dose=10uM, Dapsone (Novartis, 2955)

Link: https://pubchem.ncbi.nlm.nih.gov/compound/2955
Set type: drug perturbation
Association: gene-drug perturbation associations by differential expression of gene following drug perturbation
Measurement: gene expression by RNA-seq

Increased expression (81):
CCT7, VPS28, NT5DC2, COX8A, SNRPB, RPL18, FES, KRT17, CISD1, MAP2K2, SCAND1, EIF5AL1, POLR2E, TIMM17B, RPS5, BOP1, EIF3G, LMNA, GRN, TUFM, HSPB1, NDUFA3, NOC4L, RPS15, GAPDH,
MFAP2, TIMP1, RABAC1, PHPT1, BCL2L12, MFGE8, POLR2I, CCNI, POLD2, SELENOM, ZYX, P4HB, COX5B, LSM7, SRMS, CALR, CD151, ATP6V1F, AP2M1, SSNA1, APRT, CTSD, GSDMD, RPL37A, SLC25A10,
MVP, MZT2B, ABHD14B, RNASEH2A, LGALS1, DGCR6L, COX6B1, TSPO, CIB1, PLIN3, INTS11, PEX14, SNX8, ASL, SSR4, EEF1A2, RPP21, WDR18, ETF1, EGFL7, ROMO1, SNRPA, GPC1, SLC52A2, MPG,
TRAF7, TPM2, PYCR1, TRAP1, PAXX, FAM50A

Decreased expression (120):
RAN, EIF1, RTN4, SRFBP1, NBEAL1, TPT1, RPL23, CHURC1, ARL6IP1, PPA1, PCLAF, RRM2, EEF1A1, MTHFD2, RPS12, RPS4X, VTA1, MRPL30, YBX1, RPS8, CNN3, GATAD1, PGK1, RPS20, LRRC37B,
SUMO2, RHOA, SRSF3, TMSB4X, TRAPPC2, ATP5PB, RPS3A, API5, ERBIN, GTF2A2, TPM1, CDK2AP1, YWHAQ, PAPSS1, IPO5, KTN1, FTH1, ALDH9A1, RPS23, MAGEA3, UFSP2, NPM1, CYCS, LDHA, RPL9,
TYMS, SOD1, EIF4G2, CCT6A, RPS27A, MORF4L1, ABCD3, PRPSAP2, CHCHD1, DCBLD2, DDX5, SRSF9, CBX3, RPL6, PICALM, TAF11, ARPP19, CAPZA2, SOCS4, USP21, IFT20, CENPW, PXMP2, VPS36, UBE2V2,
UBE2E3, ATP5PF, RPL23A, GPD1L, KIF20B, DBI, MAGEA1, RSL24D1, MYC, PLIN4, TXNL4A, ISCA1, MRPS16, TMEM41B, BOD1, HINT1, LDHB, GNAS, RPL12, CALM1, PRKCE, LSM5, FSTL1, DYNLL1, UAP1,
FZD6, KRT10, VIM, MTCL1, CCDC50, SLC25A5, YBX3, GPBP1, CDR2, CBFB, OSTC, PRKD3, ASPHD2, CCDC152, EML4, NR2F2, NDN, PRDX3, PPP1CC, OLA1
